Organism: Homo sapiens
Source: Harmonizome dataset LINCS L1000 CMAP CRISPR Knockout Consensus Signatures
Set type: gene perturbation
Association: gene-gene associations by differential expression of gene A following perturbation of gene B
Measurement: gene expression by L1000 assay

Increased expression (250):
RTN2 XPO7 CA2 PCNA TNNT1 PGAM1 EVI2A IFIT1 OLFM4 CLCA4 EEF1A2 SPARC JCHAIN GREM1 PLAU CDCA4 TPBG SDC1 CHST15 S100A9 TNNI1 OLFML2A MYBPC1 LGALS13 LST1
COL6A2 ADORA2B AMPD1 CXCL12 CLIC5 DHRS9 ANXA6 FCGBP PADI2 WNT5A CASP10 GRB7 LOXL1 IGFBP4 ACAT1 MB MYL1 SEPHS1 ERLIN1 LIMCH1 DCUN1D4 RNH1 SLC25A37 CDC42EP3 TTN
ID1 MSRB2 RARRES1 NR2F1 MYOT ANOS1 PLS1 RAI14 MAB21L2 ARHGEF10 TEAD4 PSAT1 MYL11 SLC4A4 EIF5A LHFPL6 MME NREP KCTD12 COL5A1 CFH CFD TPM3 SATB2 PKM
TMEM164 IDH2 ERLIN2 PROM1 CKM MCM6 PPA2 ARNT2 MEF2C SLC35F2 NEBL RTN3 CANT1 CLC TARBP1 TCN1 TMEM38B GNAQ HEATR1 TNC RYR1 SUMO3 IFI44L SMAD3 KLHL41
COQ2 POPDC3 FERMT1 SELENOW NPM3 HSPA13 CSRP3 DLD RAD51AP1 MYL2 ABCG2 NCAPD2 UBAC1 CLEC7A DHFR ADISSP FBP1 LOXL2 FOXM1 LRP4 SRGN TSPAN8 LMNB1 CLEC11A TIMM8B
PLPBP CXCL6 LY96 NUDT15 IFIT3 FSTL1 FRZB HMBS GALC SYNE2 SH2B3 LY86 PUF60 JPT1 SACS FPGS COPS7A TFAP2C TFDP1 BACE2 MS4A12 SLC22A4 MKI67 TYROBP FCGR2B
RPIA SLC2A4RG BIRC5 CLCA1 NR2F2 CYBRD1 AKR7A2 CEACAM7 ICMT ANPEP HHEX TNFRSF17 ITGB2 PRMT1 SUCLG2 CUEDC2 ACTN2 CD209 KIF20A TDP1 FCGR2A MYH2 MDFIC CHEK1 TRMT5
C14orf132 SUV39H1 ISOC2 PLAT SUB1 KCNJ2 TSPAN7 CENPE CDKN3 EMP3 ATP1A2 SELENBP1 AKR1C1 PYGM SREBF1 KIF23 RNASE3 PI3 PRKCA RGS10 LEPR COL6A3 GPX1 TENT5C COX7B
HMGN1 RPS5 VTI1B CDHR1 NSD2 NKX3-1 GAS1 IMPDH2 KIF18A S100P SHCBP1 SLC6A8 PPP3CB TNNC2 DHCR24 CYBA EIF4EBP1 MKKS CD86 ATP10B ATP5PD UCHL1 USP46 MMP3 CEL
MMD TSPAN1 EXO1 RECK GUCY2C ID3 SDHD SLC2A5 ATP2A1 RBBP4 GATD3 GCLM PITX3 EPHB3 GPR65 AKR1B1 CSGALNACT2 PPP2R3A GMFB WNT5B TSPAN4 CA4 PSMD10 GINS1 CREB3L1

Decreased expression (249):
HSPA1A, RNPS1, PERP, MAP7, APOD, ATF3, PWP1, MYO6, ALDH1A1, DSP, LEF1, STK26, POLR2D, TM4SF1, DNAJC12, CLU, S100A11, TSPYL5, CFB, MAOB, CDKN1A, CYFIP2, MGP, CPB1, PXDC1,
WEE1, DHRS2, COBLL1, OFD1, CD55, MTCL1, FGB, AGR2, MAGEA3, GOLGA8A, PEG10, ZDHHC11, HECA, NPIPB3, BTG2, AMIGO2, CADM1, ATG101, F5, IRS1, SLC19A2, EGR1, CCL19, KRT18, LIMS1,
KANK1, PTPRK, QPCT, GADD45A, CD36, CST3, NFATC3, PDCD4, ESR1, TNFAIP3, RHOB, PLA1A, KRT14, TIPARP, GAB2, SERPINA3, PNN, STAMBP, VGLL4, SPIB, TBC1D8, JUNB, ELF5, BRD4, DPP4,
EPCAM, GATA6, FGG, RGS16, CRISP3, ARG2, GLS, IRS2, NEDD9, TNFRSF21, COMP, HSPB1, CTSH, KRT16, EIF5B, ISG20, SAT1, DNAJB1, CRIP1, ARHGEF3, MAF, TACC2, PAX5, H2BC5, PPM1H,
SULT1C2, TCIM, THOC2, FILIP1L, MVP, PRKCZ, TUBB2A, P4HA2, TRAF5, GOLGB1, ENPP1, ROBO1, MCM2, ASCL1, CNTN1, APOA1, CHD7, SORBS2, MAPK8IP3, BEX1, USP47, H2AC8, HOXC10, GNAS, CHI3L2,
LBH, MT1X, HMOX1, ABAT, MIR22HG, LCP1, COL2A1, KMT5B, PHACTR2, CDH1, SLC39A6, MLLT11, BTG1, IFT81, SPRR2B, FBXW12, ANKRD11, MCOLN1, LRRFIP1, SRSF11, MICAL2, CD163, MELK, TPD52, ALB,
GUCY1A1, ABHD2, GLRX, CORO1C, TARP, AEBP1, ZNF266, SLC22A3, AAMDC, LCK, MAP9, PER1, CDIPT, COL4A5, KLF9, STK39, CHPF2, DNAJB2, JMJD6, ABCA5, SOCS1, TTR, AZGP1, TOB2, STAT6,
PTPRCAP, CXCL13, STK10, ADGRG2, HGD, GPATCH8, SOCS2, PSMF1, RRAGC, ACSL1, RNF103, PLIN2, NPC1, SLC27A2, GCH1, INSL3, EZR, ITSN2, TES, OSBPL10, AGT, SCAF8, RASA4, NR3C1, NEU1,
TESC, FGA, SLC1A1, TRIM24, FOXO1, BIK, BTF3P11, STX7, ACKR1, COBL, OSBPL2, VPS4B, TMPRSS11E, C3, SORBS1, GCNT1, TMBIM1, PDE10A, IL1R2, LUC7L3, ORMDL2, RPS26, IRF6, ADGRE5, SPRR1B,
PKP1, OS9, SYBU, SLC38A1, TFF2, ZNF160, CD3D, CD72, ALDH2, ATP5F1E, PCDH9, NAV2, DAAM1, NUMA1, TNFSF4, NOTCH2NLA, SERPINA5, MTIF2, UXT, RSRC1, TENM1, REV3L, KDM5A, SNAP23

Gene set: SEC14L4
SEC14-like 4 (S. cerevisiae). The protein encoded by this gene is highly similar to the protein encoded by the Saccharomyces cerevisiae SEC14 gene. The SEC14 protein is a phophatidylinositol transfer protein that is essential for biogenesis of Golgi-derived transport vesicles, and thus is required for the export of yeast secretory proteins from the Golgi complex. The specific function of this protein has not yet been determined. Alternative splicing results in multiple transcript variants. [provided by RefSeq, May 2009] (NCBI Entrez Gene Database, 284904)
Link: https://ncbi.nlm.nih.gov/gene/284904
